# methotrexate homo sapiens gpl571 gse9412 chdir

Organism: Homo sapiens
Source: Enrichr library Drug Perturbations from GEO 2014
Set type: genes differentially expressed after treatment with a drug or compound
Resource: http://www.ncbi.nlm.nih.gov/geo/

Up-regulated or higher (710):
ABCB6 ABCC1 ABCC3 ABHD17A ABLIM1 ACP6 ACTG1 ACTMAP ACTR1B AGBL5 AGPAT2 AGR2 AGRN AGT AHCY AHCYL1 AKR1B10 AKR1C1 AKR1C2 AKR1C3 AKR7A2 AKR7A3 AKT1 ALDH2 ALDH3A1
ALDH3B1 ALDOA ALDOC ALG3 ANXA2 AP2M1 AP2S1 APEH APEX1 APH1A APLP2 APMAP APP APRT AQP5 ARF1 ARHGEF2 ARL2 ARMCX6 ARSL ASL ASMTL ATOX1 ATP1A1 ATP1B1
ATP5F1A ATP5F1D ATP5MC2 ATP5ME ATP5MG ATP5MJ ATP6V0E1 ATP6V1F ATRAID B9D1 BAD BANF1 BBLN BCAT2 BCL2L1 BLVRA BLVRB BSG BTF3 BZW2 C19orf53 CA12 CA9 CACNG4 CAD
CALB2 CALN1 CAMK2N1 CANX CAPG CAPNS1 CAVIN1 CCDC85B CCNI CCT4 CCT7 CD151 CD44 CD55 CD81 CD99 CDC25B CDIPT CDK16 CDK2AP1 CDK2AP2 CDK4 CEBPA CENPB CERS2
CHMP2A CHP1 CHST6 CIB1 CIRBP CKB CLC CLDN3 CLDN4 CLIC3 CLNS1A CLTA CLTB CLU COA3 COASY COL18A1 COMT COQ8A CORO1B COX5B COX6B1 COX7A2L COX7C COX7CP1
COX8A COXFA4 CREB3L1 CRIP1 CRIP2 CRYL1 CS CSNK2A2 CSNK2B CST3 CTBP2 CTSB CUEDC2 CUTA CYB5R3 CYBA CYFIP2 CYP2B6 DAD1 DALRD3 DAP DBI DDAH1 DDB1 DDOST
DDT DGAT1 DGCR6 DGUOK DHCR24 DHCR7 DIPK1A DNAJC4 DNASE1L1 DNPH1 DPAGT1 DPEP1 DPM3 DSTN DUSP5 EBP ECHS1 ECI1 ECSIT EEF1A1 EEF1A1P9 EEF1A2 EEF1B2 EEF1G EEF2
EHD2 EIF1 EIF3F EIF3G EIF3I EIF3K EIF3L EIF4B ELOB ELP5 EMP3 ENO2 ENTPD6 ENTREP3 EPAS1 EPHB4 EPHX1 EPS8L2 ERCC1 ESRRA ETFB ETHE1 F12 F5 FA2H
FAHD2A FAM120A FAM86B1 FAM89B FANCG FAU FBL FBXL15 FBXO41 FBXW4 FCGRT FDFT1 FDPS FERMT1 FGFR3 FGFR4 FIBP FIS1 FKBP1A FLOT1 FLOT2 FOXA2 FRAT2 FTH1 FTH1P5
FTL FXYD3 FXYD5 G6PD GALNT14 GANAB GAPDH GATD3 GCAT GJB1 GLB1L3 GLUL GM2A GNAS GORASP2 GPC1 GPI GPR35 GPX2 GPX3 GPX4 GRHPR GSN GSTO1 GSTP1
GSTT1 GTPBP6 GUK1 H2AC19 H2AC25 H2BC12 H2BC12L H2BC5 H3P6 H4C3 HAPLN1 HCFC1R1 HCG_1749005 HCG_39912 HDLBP HEBP1 HERPUD1 HIGD2A HINT1 HLA-DMA HMBS HMG20B HMGA1 HNF1B HNRNPA1
HNRNPA1P10 HPCAL1 HPN HS1BP3 HS3ST1 HSD17B8 HUWE1 IDH2 IDH3B IFI30 IGFBP4 IMPA2 IMPDH2 INPP5A ITGB4 ITM2B ITM2C ITPR3 JAG1 JTB JUND KAT8 KCMF1 KCNH2 KDELR1
KDELR2 KRT10 LAD1 LAPTM4A LASP1 LDHA LDHB LETMD1 LGALS4 LGTN LIME1 LITAF LMAN2 LOC388344 LOC402057 LOC644096 LOC729599 LOC729998 LSM4 LSR LSS LTA4H MACROD1 MAN2B1 MAP2K2
MAZ MCAM MDH2 MEN1 METRN MGAT4B MGC2752 MGMT MGST3 MIF MLF2 MLST8 MMS19 MPG MPST MRPL11 MRPL23 MRPL33 MRPL57 MRPS16 MRPS18B MSN MSRB1 MTA1 MTCH1
MTX1 MUC1 MUC5AC MUTYH MYG1 MYL6B MYRF MZF1 MZT2A MZT2B NDUFA1 NDUFA13 NDUFA2 NDUFAF3 NDUFB1 NDUFB11 NDUFB7 NDUFB8 NDUFS3 NDUFS6 NDUFS7 NDUFS8 NDUFV1 NDUFV2 NENF
NFKBIA NHP2 NIPSNAP1 NLE1 NME2 NME3 NME4 NOMO3 NOP53 NPC2 NPDC1 NPM1 NPM3 NQO1 NR1H3 NT5DC2 NTHL1 NUCB1 NUPR1 NXT1 OAZ1 OR7E38P OSTM1 OTUB1 OXA1L
P4HB PACS2 PAFAH1B3 PAM PAPSS2 PCBP1 PCBP2 PCGF2 PCYT2 PDLIM1 PDXK PEBP1 PEDS1-UBE2V1 PEMT PEPD PEX5 PFDN5 PGAM1 PGAP6 PGD PGLS PGM1 PHB2 PIGZ PKN1
PLCXD1 PLD3 PLEKHB1 PLEKHJ1 PMPCA PNN PNPLA4 POLD2 POLD4 POLR1D POLR2E POLR2G POLR2H POLR2I POLR2L PPM1G PPP1R11 PRDX2 PRDX6 PRKCSH PRKD2 PRMT1 PRR15L PSAP PSENEN
PSMB5 PSMD2 PSMD8 PSMF1 PSMG2 PTPRF PTPRO PTTG1 PXMP2 PYCR1 PYGB QARS QPRT RAB1B RAB25 RAB7A RABAC1 RAC2 RACK1 RAD23A RAP1GAP RBCK1 RBM42 REEP5 RERE
RETREG2 RFNG RHOD RHOG RIC8A RIPOR1 RNF187 RNH1 RNPEP RNPEPL1 RPL10 RPL10A RPL11 RPL12 RPL13 RPL13A RPL14P1 RPL15 RPL17 RPL18AP3 RPL19 RPL21P16 RPL22 RPL23 RPL23A
RPL24 RPL27 RPL29 RPL3 RPL31 RPL32 RPL34 RPL35A RPL36 RPL36A RPL37 RPL39 RPL4 RPL41 RPL5 RPL6 RPL7A RPL7AP12 RPL9 RPLP0 RPLP0-LIKE RPLP2 RPS13 RPS14 RPS14P3
RPS15A RPS16 RPS2 RPS21 RPS24 RPS25 RPS26 RPS27 RPS29 RPS3 RPS3A RPS4X RPS5 RPS7 RPS7P11 RPS8 RPS9 RRAS RRBP1 RTN4 S100A10 S100A13 SAC3D1 SCD SDC1
SDHA SDHAP1 SDR39U1 SEC11A SEMA4G SERF2 SERPINA1 SERTAD4 SEZ6L2 SFXN3 SHMT2 SIGIRR SIRT2 SIVA1 SLC16A5 SLC1A5 SLC25A1 SLC25A3 SLC25A6 SLC29A2 SLC2A4RG SLC36A2 SLC37A4 SLC43A1 SLC44A5
SLC52A1 SLC52A3 SLC67A1 SLC7A7 SLCO4A1 SMOX SNHG32 SNORA14B SNORA64 SNRPA SNRPB SNRPD2 SNX17 SORL1 SPATA20 SPDEF SPG21 SPINK1 SPINT2 SPR SPRED2 SPTBN1 SQLE SQSTM1 SRI
SRPRA SSR2 ST6GALNAC4 STOML2 STRA13 SULT1A1 SUMO2 SURF1 SYNGR2 SYS1-DBNDD2 TACC2 TAF10 TALDO1 TBC1D9B TBCB TCEAL4 TCF25 TCF3 TCF7L2 TCIRG1 TCTA TCTN3 TFRC TGFB1I1 TGOLN2
THAP4 TIMM17B TKT TLE1 TM4SF1 TM7SF2 TMBIM1 TMED3 TMEM134 TMEM147 TMEM18 TMEM258 TMEM97 TMSB10 TMSB4XP8 TNFRSF1A TNFRSF21 TNFSF13 TNIP1 TNNT1 TNS3 TOMM6 TOMM7 TOR1A TOX3
TP53TG1 TPM1 TPP1 TPT1 TRAP1 TRAPPC4 TRAPPC6A TRIB3 TRIM28 TRMT112 TRMT2A TSC22D3 TSEN34 TSKU TSPAN1 TSPAN13 TSPAN3 TSPAN4 TSPAN8 TSPO TUBB2B TUBB3 TUBGCP2 TUFM TXN
TXNDC5 TYMS UBC UBE2M UBXN1 UBXN6 UCP2 UGT1A1 UGT1A6 UQCR10 UQCRC1 UQCRFS1 UQCRH UQCRQ URM1 USF2 UXT VAT1 VDAC2 VEGFB VIPR1 VKORC1 VPS51 WDR13 WDR74
WDR83OS XPNPEP1 YBX3 YIF1A ZBED1 ZFP36L2 ZNF419 ZNF467 ZNHIT1 ZNRD2

Study: GSE9412
